Organism: Mus musculus
Source: PTMsigDB
Category: sites that change under a treatment, curated by PhosphoSitePlus

Proteins with sites that go up (5):
- Eif2ak3 (eukaryotic translation initiation factor 2 alpha kinase 3): T980 up; PMID 17998206, 21954288
- Eif2s1 (eukaryotic translation initiation factor 2, subunit 1 alpha): S52 up; PMID 12176355, 12215525, 12370288, 18063576, 19181853, 21954288 and 2 more
- Ifnar1 (interferon (alpha and beta) receptor 1): S523 up; PMID 19948722, 23045272
- Mapk8 (mitogen-activated protein kinase 8): T183 up; Y185 up; PMID 20144759, 26306048
- Stim1 (stromal interaction molecule 1): S575 up; S608 up; S621 up; PMID 20736304, 23687376, 24095720

Signature: THAPSIGARGIN
